Organism: Homo sapiens
Source: Harmonizome dataset Tahoe Therapeutics Tahoe 100M Perturbation Atlas
Set type: drug perturbation
Association: gene-drug perturbation associations by differential expression of gene following drug perturbation
Measurement: gene expression by RNA-seq

Increased expression (100):
PPP2R2A, SLC2A1, GPRC5A, EEF2, EEF1G, P4HA1, NDRG1, MGAT5, KDM6A, PABPC1, LDHA, KMT2C, HSP90AA1, WAC, PKM, PHLDA1, ESYT2, TSC22D2, COG5, EREG, PPFIBP1, PARD3, CD36, ERO1A, MARK3,
TOP1, NAMPT, USP3, WDR43, RBPJ, PUM2, GAPDH, NUP58, HILPDA, GNAT3, HSPA5, RUNX2, RNF145, SLMAP, CNOT1, FAT1, PDE4B, UBE2D3, NCKAP1, CHD1, UBA6, RAB6A, SFPQ, MAP4K5, IGF2BP2,
ZFAND3, RNF43, CCNL1, FLNA, G2E3, RREB1, ANXA1, PSMD14, PGK1, FAR1, CDC73, GOLGA4, CLTC, TRIO, OGT, HSPA8, PRRC1, PDIA3, TXNIP, GBE1, HIVEP2, EWSR1, NOS1AP, UBE2E1, FMNL2,
PTPN12, BBX, PRPF8, ADAM9, TNFRSF10B, LENG8, ATP2A2, EIF4G2, SREBF2, SF1, MLLT10, TFRC, MAT2A, STK39, PPP6R3, SREK1, ZNF292, ECPAS, FXR1, FOXO1, SRPK1, MARCHF6, NPEPPS, CCNY, SRRM2

Decreased expression (100):
- VCL (vinculin)
- NCEH1 (neutral cholesterol ester hydrolase 1)
- NAALADL2 (N-acetylated alpha-linked acidic dipeptidase like 2)
- EGFR (epidermal growth factor receptor)
- LOC102724023 (glutamine amidotransferase class 1 domain containing 3B)
- CD55 (CD55 molecule (Cromer blood group))
- LAMA4 (laminin subunit alpha 4)
- TMSB10 (thymosin beta 10)
- ITGA2 (integrin subunit alpha 2)
- LMO7 (LIM domain 7)
- ITPKC (inositol-trisphosphate 3-kinase C)
- RAD51B (RAD51 paralog B)
- IMMP2L (inner mitochondrial membrane peptidase subunit 2)
- MTAP (methylthioadenosine phosphorylase)
- ATXN1 (ataxin 1)
- HMGA2 (high mobility group AT-hook 2)
- RPS24 (ribosomal protein S24)
- IER3 (immediate early response 3)
- SGPP2 (sphingosine-1-phosphate phosphatase 2)
- PATJ (PATJ crumbs cell polarity complex component)
- TPT1 (tumor protein, translationally-controlled 1)
- SEPTIN9 (septin 9)
- DCBLD2 (discoidin, CUB and LCCL domain containing 2)
- PHF14 (PHD finger protein 14)
- EXOC4 (exocyst complex component 4)
- EHBP1 (EH domain binding protein 1)
- CDK13 (cyclin dependent kinase 13)
- ACTG1 (actin gamma 1)
- RPL12 (ribosomal protein L12)
- DOCK5 (dedicator of cytokinesis 5)
- EIF4G3 (eukaryotic translation initiation factor 4 gamma 3)
- TNS3 (tensin 3)
- SLC12A2 (solute carrier family 12 member 2)
- SMYD3 (SET and MYND domain containing 3)
- RPLP0 (ribosomal protein lateral stalk subunit P0)
- SMAD3 (SMAD family member 3)
- S100A10 (S100 calcium binding protein A10)
- ITGB1 (integrin subunit beta 1)
- FHL2 (four and a half LIM domains 2)
- BCL2L1 (BCL2 like 1)
- PPP3CA (protein phosphatase 3 catalytic subunit alpha)
- SKAP1 (src kinase associated phosphoprotein 1)
- LPP (LIM domain containing preferred translocation partner in lipoma)
- SGMS2 (sphingomyelin synthase 2)
- CLIP2 (CAP-Gly domain containing linker protein 2)
- RPL35A (ribosomal protein L35a)
- ABR (ABR activator of RhoGEF and GTPase)
- EMP1 (epithelial membrane protein 1)
- RPL26 (ribosomal protein L26)
- NTSR1 (neurotensin receptor 1)
- BICD1 (BICD cargo adaptor 1)
- PTMA (prothymosin alpha)
- SYNE2 (spectrin repeat containing nuclear envelope protein 2)
- RCOR1 (REST corepressor 1)
- NFE2L2 (NFE2 like bZIP transcription factor 2)
- AHNAK (AHNAK nucleoprotein)
- GOLGB1 (golgin B1)
- RAB10 (RAB10, member RAS oncogene family)
- RABGAP1L (RAB GTPase activating protein 1 like)
- TBC1D5 (TBC1 domain family member 5)
- LAMC2 (laminin subunit gamma 2)
- RPL31 (ribosomal protein L31)
- CUX1 (cut like homeobox 1)
- RPS8 (ribosomal protein S8)
- RABGEF1 (RAB guanine nucleotide exchange factor 1)
- FMN1 (formin 1)
- DST (dystonin)
- RPL23 (ribosomal protein L23)
- AK1 (adenylate kinase 1)
- MAP3K14 (mitogen-activated protein kinase kinase kinase 14)
- SLC30A10 (solute carrier family 30 member 10)
- PTPRK (protein tyrosine phosphatase receptor type K)
- NUP50 (nucleoporin 50)
- SLCO1B3 (solute carrier organic anion transporter family member 1B3)
- ITGA6 (integrin subunit alpha 6)
- NPM1 (nucleophosmin 1)
- FNIP1 (folliculin interacting protein 1)
- OSBPL10 (oxysterol binding protein like 10)
- STAT1 (signal transducer and activator of transcription 1)
- UTRN (utrophin)
- FHIT (fragile histidine triad diadenosine triphosphatase)
- ARL6IP1 (ARL6 interacting reticulophagy regulator 1)
- VTI1A (vesicle transport through interaction with t-SNAREs 1A)
- RPL28 (ribosomal protein L28)
- RPS5 (ribosomal protein S5)
- KIAA1217 (KIAA1217)
- RPS17 (ribosomal protein S17)
- PCNX4 (pecanex 4)
- ZKSCAN1 (zinc finger with KRAB and SCAN domains 1)
- RPL14 (ribosomal protein L14)
- CALM1 (calmodulin 1)
- HERC4 (HECT and RLD domain containing E3 ubiquitin protein ligase 4)
- PRKN (parkin RBR E3 ubiquitin protein ligase)
- CDC42BPA (CDC42 binding protein kinase alpha)
- BPTF (bromodomain PHD finger transcription factor)
- RPL34 (ribosomal protein L34)
- ERI2 (ERI1 exoribonuclease family member 2)
- TENM3 (teneurin transmembrane protein 3)
- ATG7 (autophagy related 7)
- SPATA13 (spermatogenesis associated 13)

Gene set: Glycyrrhizic acid_SW48
Glycyrrhizic acid perturbation in SW48 cell line (Tahoe Therapeutics)
